BRD-K68057497
Homo sapiens, Harmonizome dataset LINCS L1000 CMAP Chemical Perturbation Consensus Signatures

Set type: small molecule perturbation
Association: gene-small molecule associations by differential expression of gene following small molecule perturbation
Measurement: gene expression by L1000 assay

Increased expression (2):
- NPY1R (neuropeptide Y receptor Y1)
- ADGRL4 (adhesion G protein-coupled receptor L4)

Decreased expression (6):
NVL, POLR2I, OVOL2, TAF1, LILRB1, POPDC3
